Organism: Homo sapiens
Source: Harmonizome dataset Tahoe Therapeutics Tahoe 100M Perturbation Atlas
Set type: drug perturbation
Association: gene-drug perturbation associations by differential expression of gene following drug perturbation
Measurement: gene expression by RNA-seq

Increased expression (100):
- EPS8 (EGFR pathway substrate 8, signaling adaptor)
- TNFRSF10B (TNF receptor superfamily member 10b)
- ANKRD11 (ankyrin repeat domain 11)
- VEGFA (vascular endothelial growth factor A)
- MDM2 (MDM2 proto-oncogene)
- MUC6 (mucin 6, oligomeric mucus/gel-forming (gene/pseudogene))
- ZNF292 (zinc finger protein 292)
- FAM13A (family with sequence similarity 13 member A)
- NDRG1 (N-myc downstream regulated 1)
- RNF145 (ring finger protein 145)
- KDM6A (lysine demethylase 6A)
- GBE1 (1,4-alpha-glucan branching enzyme 1)
- PPP2R2A (protein phosphatase 2 regulatory subunit Balpha)
- ZFAND3 (zinc finger AN1-type containing 3)
- NEBL (nebulette)
- FNDC3B (fibronectin type III domain containing 3B)
- WAC (WW domain containing adaptor with coiled-coil)
- FHIP1A (FHF complex subunit HOOK interacting protein 1A)
- GRB10 (growth factor receptor bound protein 10)
- KMT2E (lysine methyltransferase 2E (inactive))
- CD46 (CD46 molecule)
- MED13L (mediator complex subunit 13L)
- RBM39 (RNA binding motif protein 39)
- INSIG1 (insulin induced gene 1)
- RREB1 (ras responsive element binding protein 1)
- CCNL1 (cyclin L1)
- EZR (ezrin)
- CTNNB1 (catenin beta 1)
- TIPARP (TCDD inducible poly(ADP-ribose) polymerase)
- MYO5B (myosin VB)
- TFG (trafficking from ER to golgi regulator)
- LMO7 (LIM domain 7)
- PRELID2 (PRELI domain containing 2)
- ABHD2 (abhydrolase domain containing 2, acylglycerol lipase)
- CCNY (cyclin Y)
- CNOT1 (CCR4-NOT transcription complex subunit 1)
- NEK7 (NIMA related kinase 7)
- HMGCS1 (3-hydroxy-3-methylglutaryl-CoA synthase 1)
- DHX15 (DEAH-box helicase 15)
- GPRC5A (G protein-coupled receptor class C group 5 member A)
- TRA2A (transformer 2 alpha homolog)
- PTBP3 (polypyrimidine tract binding protein 3)
- OSBPL9 (oxysterol binding protein like 9)
- LPP (LIM domain containing preferred translocation partner in lipoma)
- MARCHF6 (membrane associated ring-CH-type finger 6)
- UBE2H (ubiquitin conjugating enzyme E2 H)
- EREG (epiregulin)
- MACF1 (microtubule actin crosslinking factor 1)
- ATXN1 (ataxin 1)
- TBL1XR1 (TBL1X/Y related 1)
- CTBP2 (C-terminal binding protein 2)
- SREBF2 (sterol regulatory element binding transcription factor 2)
- HIVEP2 (HIVEP zinc finger 2)
- ANXA11 (annexin A11)
- MYH9 (myosin heavy chain 9)
- NCKAP1 (NCK associated protein 1)
- CYP51A1 (cytochrome P450 family 51 subfamily A member 1)
- DYRK1A (dual specificity tyrosine phosphorylation regulated kinase 1A)
- NAMPT (nicotinamide phosphoribosyltransferase)
- DSCAM (DS cell adhesion molecule)
- PDLIM5 (PDZ and LIM domain 5)
- RYBP (RING1 and YY1 binding protein)
- SETD5 (SET domain containing 5)
- CTNND1 (catenin delta 1)
- PCBP2 (poly(rC) binding protein 2)
- PICALM (phosphatidylinositol binding clathrin assembly protein)
- SNX9 (sorting nexin 9)
- PUM1 (pumilio RNA binding family member 1)
- NUP58 (nucleoporin 58)
- HELZ (helicase with zinc finger)
- EWSR1 (EWS RNA binding protein 1)
- COPA (coat protein complex I subunit alpha)
- PELI1 (pellino E3 ubiquitin protein ligase 1)
- PSMD14 (proteasome 26S subunit, non-ATPase 14)
- PUM2 (pumilio RNA binding family member 2)
- TSC22D2 (TSC22 domain family member 2)
- BCLAF1 (BCL2 associated transcription factor 1)
- RAP1B (RAP1B, member of RAS oncogene family)
- GPCPD1 (glycerophosphocholine phosphodiesterase 1)
- UBA6 (ubiquitin like modifier activating enzyme 6)
- USP6NL (USP6 N-terminal like)
- ADAM17 (ADAM metallopeptidase domain 17)
- ARHGAP26 (Rho GTPase activating protein 26)
- RNF43 (ring finger protein 43)
- PLAUR (plasminogen activator, urokinase receptor)
- SPRED2 (sprouty related EVH1 domain containing 2)
- YME1L1 (YME1 like 1 ATPase)
- GAREM1 (GRB2 associated regulator of MAPK1 subtype 1)
- PARD3 (par-3 family cell polarity regulator)
- CEMIP2 (cell migration inducing hyaluronidase 2)
- USP3 (ubiquitin specific peptidase 3)
- ITGB1 (integrin subunit beta 1)
- FOXJ3 (forkhead box J3)
- HIF1A (hypoxia inducible factor 1 subunit alpha)
- EIF4B (eukaryotic translation initiation factor 4B)
- SCD (stearoyl-CoA desaturase)
- PTPRJ (protein tyrosine phosphatase receptor type J)
- PPP3R1 (protein phosphatase 3 regulatory subunit B, alpha)
- FDPS (farnesyl diphosphate synthase)
- ERRFI1 (ERBB receptor feedback inhibitor 1)

Decreased expression (100):
- GAPDH (glyceraldehyde-3-phosphate dehydrogenase)
- PTMA (prothymosin alpha)
- HSPA5 (heat shock protein family A (Hsp70) member 5)
- HSP90B1 (heat shock protein 90 beta family member 1)
- TMSB10 (thymosin beta 10)
- ATP1B1 (ATPase Na+/K+ transporting subunit beta 1)
- NPSR1 (neuropeptide S receptor 1)
- NALF1 (NALCN channel auxiliary factor 1)
- HSPD1 (heat shock protein family D (Hsp60) member 1)
- KRT18 (keratin 18)
- TPT1 (tumor protein, translationally-controlled 1)
- LDHA (lactate dehydrogenase A)
- EIF1 (eukaryotic translation initiation factor 1)
- LOC112694756 (uncharaterized LOC112694756)
- ANXA2 (annexin A2)
- RPLP1 (ribosomal protein lateral stalk subunit P1)
- AHNAK (AHNAK nucleoprotein)
- PIGR (polymeric immunoglobulin receptor)
- PABPC1 (poly(A) binding protein cytoplasmic 1)
- FTL (ferritin light chain)
- RPL12 (ribosomal protein L12)
- RPS8 (ribosomal protein S8)
- RPS6 (ribosomal protein S6)
- H1-0 (H1.0 linker histone)
- EPCAM (epithelial cell adhesion molecule)
- GDF15 (growth differentiation factor 15)
- S100P (S100 calcium binding protein P)
- RPL35A (ribosomal protein L35a)
- CADPS (calcium dependent secretion activator)
- AGR2 (anterior gradient 2, protein disulphide isomerase family member)
- GREB1L (GREB1 like retinoic acid receptor coactivator)
- RPLP0 (ribosomal protein lateral stalk subunit P0)
- S100A6 (S100 calcium binding protein A6)
- RPL34 (ribosomal protein L34)
- RPL11 (ribosomal protein L11)
- KIF5B (kinesin family member 5B)
- CANX (calnexin)
- EHBP1 (EH domain binding protein 1)
- FAT1 (FAT atypical cadherin 1)
- RPS19 (ribosomal protein S19)
- RPLP2 (ribosomal protein lateral stalk subunit P2)
- RPS24 (ribosomal protein S24)
- S100A10 (S100 calcium binding protein A10)
- CCND1 (cyclin D1)
- ONECUT3 (one cut homeobox 3)
- GCC2 (GRIP and coiled-coil domain containing 2)
- VDAC1 (voltage dependent anion channel 1)
- ARF1 (ARF GTPase 1)
- RPL36 (ribosomal protein L36)
- RPL19 (ribosomal protein L19)
- PTPRK (protein tyrosine phosphatase receptor type K)
- RPL23 (ribosomal protein L23)
- RPL8 (ribosomal protein L8)
- BCAT1 (branched chain amino acid transaminase 1)
- RPL32 (ribosomal protein L32)
- RPS3 (ribosomal protein S3)
- RPL26 (ribosomal protein L26)
- HSP90AB1 (heat shock protein 90 alpha family class B member 1)
- MLEC (malectin)
- RPL13A (ribosomal protein L13a)
- PERP (p53 apoptosis effector related to PMP22)
- EMP1 (epithelial membrane protein 1)
- RPL31 (ribosomal protein L31)
- POF1B (POF1B actin binding protein)
- RPL27A (ribosomal protein L27a)
- GRIN2B (glutamate ionotropic receptor NMDA type subunit 2B)
- RPS27A (ribosomal protein S27a)
- RRBP1 (ribosome binding protein 1)
- RPS29 (ribosomal protein S29)
- HMGA1 (high mobility group AT-hook 1)
- ENO1 (enolase 1)
- HDLBP (high density lipoprotein binding protein)
- FLNB (filamin B)
- RPL18 (ribosomal protein L18)
- ACTG1 (actin gamma 1)
- RPS25 (ribosomal protein S25)
- RACK1 (receptor for activated C kinase 1)
- RPS16 (ribosomal protein S16)
- RPL7A (ribosomal protein L7a)
- FERMT1 (FERM domain containing kindlin 1)
- DSG2 (desmoglein 2)
- TXNIP (thioredoxin interacting protein)
- TNS4 (tensin 4)
- CEACAM5 (CEA cell adhesion molecule 5)
- P4HA1 (prolyl 4-hydroxylase subunit alpha 1)
- RPL28 (ribosomal protein L28)
- LGALS4 (galectin 4)
- RPS23 (ribosomal protein S23)
- RPS13 (ribosomal protein S13)
- PATJ (PATJ crumbs cell polarity complex component)
- MAML2 (mastermind like transcriptional coactivator 2)
- TTC3 (tetratricopeptide repeat domain 3)
- IER3 (immediate early response 3)
- NRN1 (neuritin 1)
- SERPINB5 (serpin family B member 5)
- NAP1L1 (nucleosome assembly protein 1 like 1)
- UBC (ubiquitin C)
- RPS27 (ribosomal protein S27)
- SLC25A5 (solute carrier family 25 member 5)
- CD44 (CD44 molecule (IN blood group))

Gene list: crizotinib_LS 180
crizotinib perturbation in LS 180 cell line (Tahoe Therapeutics)
